Set: BRD-K82036761_-666_MCF7_24.0_h_10.0_um
Species: Homo sapiens
Database: Harmonizome dataset LINCS L1000 CMAP Signatures of Differentially Expressed Genes for Small Molecules
Set type: small molecule perturbation
Association: gene-small molecule associations by differential expression of gene following small molecule perturbation
Measurement: gene expression by L1000 assay

Increased expression (70):
ABCC3 ACLY ADM ALDOC ALOX5 AREG ASS1 BHLHE41 CTSA CTSK CYP1B1 CYP51A1 DDIT4 DHCR24 DHCR7 DUSP4 DUSP5 ELOVL6 FADS1 FBLN1 FDFT1 FDPS FEZ2 FGFR2 FTH1
GAA GRN HMGCR HMGCS1 ICAM1 IDI1 IGF2R INSIG1 ITGB5 KDELR3 KLF6 L1CAM LDLR LIPA LPIN1 LSS MAFF MFAP5 MSMO1 NSDHL PERP PHLDA2 PSAP QPCT RAP1GAP
RRAGD SCD SCGB1D2 SCGB2A2 SCUBE2 SFRP1 SFRP4 SLC12A2 SLC25A1 SLC2A6 SQLE SSR3 ST6GALNAC2 TFAP2B TKT TPP1 TRIM16 TRIM2 TSKU VAT1

Decreased expression (23):
- ADI1 (acireductone dioxygenase 1)
- KIF14 (kinesin family member 14)
- ARHGDIB (Rho GDP dissociation inhibitor beta)
- CEP55 (centrosomal protein 55)
- PLK1 (polo like kinase 1)
- NCAPG (non-SMC condensin I complex subunit G)
- DLGAP5 (DLG associated protein 5)
- CENPA (centromere protein A)
- KIF20A (kinesin family member 20A)
- KIF2C (kinesin family member 2C)
- HMMR (hyaluronan mediated motility receptor)
- SPC25 (SPC25 component of NDC80 kinetochore complex)
- PSRC1 (proline and serine rich coiled-coil 1)
- ZWINT (ZW10 interacting kinetochore protein)
- TOP2A (DNA topoisomerase II alpha)
- KIF18B (kinesin family member 18B)
- UBE2C (ubiquitin conjugating enzyme E2 C)
- BIRC5 (baculoviral IAP repeat containing 5)
- TPX2 (TPX2 microtubule nucleation factor)
- MT1F (metallothionein 1F)
- AURKA (aurora kinase A)
- CCNA2 (cyclin A2)
- EIF5 (eukaryotic translation initiation factor 5)
